SBI-0640756_SW 1088
Homo sapiens, Harmonizome dataset Tahoe Therapeutics Tahoe 100M Perturbation Atlas

SBI-0640756 perturbation in SW 1088 cell line (Tahoe Therapeutics)

Set type: drug perturbation
Association: gene-drug perturbation associations by differential expression of gene following drug perturbation
Measurement: gene expression by RNA-seq

Increased expression (100):
- HSP90B1 (heat shock protein 90 beta family member 1)
- MT2A (metallothionein 2A)
- TMSB10 (thymosin beta 10)
- FTH1 (ferritin heavy chain 1)
- ZC3HAV1 (zinc finger CCCH-type containing, antiviral 1)
- IGF2 (insulin like growth factor 2)
- FTL (ferritin light chain)
- MAP1B (microtubule associated protein 1B)
- RPS6 (ribosomal protein S6)
- CALR (calreticulin)
- KMT2E (lysine methyltransferase 2E (inactive))
- B2M (beta-2-microglobulin)
- ETS1 (ETS proto-oncogene 1, transcription factor)
- DST (dystonin)
- HSP90AB1 (heat shock protein 90 alpha family class B member 1)
- PKM (pyruvate kinase M1/2)
- SRRM2 (serine/arginine repetitive matrix 2)
- STC2 (stanniocalcin 2)
- SPARC (secreted protein acidic and cysteine rich)
- HSP90AA1 (heat shock protein 90 alpha family class A member 1)
- AKAP9 (A-kinase anchoring protein 9)
- TLN1 (talin 1)
- DDX60 (DExD/H-box helicase 60)
- SAMD4A (sterile alpha motif domain containing 4A)
- TPI1 (triosephosphate isomerase 1)
- ANKRD12 (ankyrin repeat domain 12)
- KYNU (kynureninase)
- ACTG1 (actin gamma 1)
- POTEF (POTE ankyrin domain family member F)
- TIMP1 (TIMP metallopeptidase inhibitor 1)
- IFI44 (interferon induced protein 44)
- SP100 (SP100 nuclear body protein)
- RPS12 (ribosomal protein S12)
- IGFBP7 (insulin like growth factor binding protein 7)
- IFIT3 (interferon induced protein with tetratricopeptide repeats 3)
- DSCAM (DS cell adhesion molecule)
- HLA-B (major histocompatibility complex, class I, B)
- BSG (basigin (Ok blood group))
- ZBTB38 (zinc finger and BTB domain containing 38)
- MARCKS (myristoylated alanine rich protein kinase C substrate)
- RPL5 (ribosomal protein L5)
- PARD3 (par-3 family cell polarity regulator)
- AKAP12 (A-kinase anchoring protein 12)
- IL6 (interleukin 6)
- IGFBP3 (insulin like growth factor binding protein 3)
- STC1 (stanniocalcin 1)
- MYOF (myoferlin)
- MICAL2 (microtubule associated monooxygenase, calponin and LIM domain containing 2)
- SKAP2 (src kinase associated phosphoprotein 2)
- MDK (midkine)
- CERT1 (ceramide transporter 1)
- ENO1 (enolase 1)
- SET (SET nuclear proto-oncogene)
- CALD1 (caldesmon 1)
- RPS8 (ribosomal protein S8)
- TXNIP (thioredoxin interacting protein)
- HNRNPA1 (heterogeneous nuclear ribonucleoprotein A1)
- SH3GLB1 (SH3 domain containing GRB2 like, endophilin B1)
- TNPO3 (transportin 3)
- S100A9 (S100 calcium binding protein A9)
- L1CAM (L1 cell adhesion molecule)
- RBM25 (RNA binding motif protein 25)
- HNRNPH1 (heterogeneous nuclear ribonucleoprotein H1)
- TXNRD1 (thioredoxin reductase 1)
- VEGFA (vascular endothelial growth factor A)
- AP1G1 (adaptor related protein complex 1 subunit gamma 1)
- LOXL2 (lysyl oxidase like 2)
- ATM (ATM serine/threonine kinase)
- DYNC1I2 (dynein cytoplasmic 1 intermediate chain 2)
- TOM1L2 (target of myb1 like 2 membrane trafficking protein)
- RPS17 (ribosomal protein S17)
- LAMP2 (lysosome associated membrane protein 2)
- POMP (proteasome maturation protein)
- RPS19 (ribosomal protein S19)
- RPS2 (ribosomal protein S2)
- GTF2I (general transcription factor IIi)
- PMP22 (peripheral myelin protein 22)
- FAT1 (FAT atypical cadherin 1)
- SMYD3 (SET and MYND domain containing 3)
- PRRC2C (proline rich coiled-coil 2C)
- PID1 (phosphotyrosine interaction domain containing 1)
- PTPRK (protein tyrosine phosphatase receptor type K)
- SPATA6 (spermatogenesis associated 6)
- ERGIC3 (ERGIC and golgi 3)
- SREK1 (splicing regulatory glutamic acid and lysine rich protein 1)
- SOX9 (SRY-box transcription factor 9)
- VPS72 (vacuolar protein sorting 72 homolog)
- HNRNPDL (heterogeneous nuclear ribonucleoprotein D like)
- KTN1 (kinectin 1)
- AXL (AXL receptor tyrosine kinase)
- MLF1 (myeloid leukemia factor 1)
- HILPDA (hypoxia inducible lipid droplet associated)
- RHBDF2 (rhomboid 5 homolog 2)
- CREB5 (cAMP responsive element binding protein 5)
- TGFB2 (transforming growth factor beta 2)
- RBCK1 (RANBP2-type and C3HC4-type zinc finger containing 1)
- UGCG (UDP-glucose ceramide glucosyltransferase)
- ACTR2 (actin related protein 2)
- STK4 (serine/threonine kinase 4)
- MAST2 (microtubule associated serine/threonine kinase 2)

Decreased expression (100):
- FN1 (fibronectin 1)
- GAPDH (glyceraldehyde-3-phosphate dehydrogenase)
- VIM (vimentin)
- TMEM158 (transmembrane protein 158)
- SPDYA (speedy/RINGO cell cycle regulator family member A)
- DPYD (dihydropyrimidine dehydrogenase)
- PSD3 (pleckstrin and Sec7 domain containing 3)
- SEC31A (SEC31 homolog A, COPII component)
- HMGA2 (high mobility group AT-hook 2)
- GOLGA4 (golgin A4)
- AHNAK (AHNAK nucleoprotein)
- BIRC6 (baculoviral IAP repeat containing 6)
- HSPA5 (heat shock protein family A (Hsp70) member 5)
- SEC24D (SEC24 homolog D, COPII component)
- KMT2C (lysine methyltransferase 2C)
- CALU (calumenin)
- CDH13 (cadherin 13)
- SOD2 (superoxide dismutase 2)
- GBE1 (1,4-alpha-glucan branching enzyme 1)
- SLC25A37 (solute carrier family 25 member 37)
- GFPT1 (glutamine--fructose-6-phosphate transaminase 1)
- NDRG1 (N-myc downstream regulated 1)
- HM13 (histocompatibility minor 13)
- ASAP1 (ArfGAP with SH3 domain, ankyrin repeat and PH domain 1)
- PDLIM5 (PDZ and LIM domain 5)
- PGK1 (phosphoglycerate kinase 1)
- RABGEF1 (RAB guanine nucleotide exchange factor 1)
- ROBO1 (roundabout guidance receptor 1)
- SPOCK1 (SPARC (osteonectin), cwcv and kazal like domains proteoglycan 1)
- COL6A3 (collagen type VI alpha 3 chain)
- EFNA5 (ephrin A5)
- BRAF (B-Raf proto-oncogene, serine/threonine kinase)
- CADM1 (cell adhesion molecule 1)
- PTPN14 (protein tyrosine phosphatase non-receptor type 14)
- CLIC4 (CLIC family member 4)
- TMEM263 (transmembrane protein 263)
- RAB1A (RAB1A, member RAS oncogene family)
- LPP (LIM domain containing preferred translocation partner in lipoma)
- KAZN (kazrin, periplakin interacting protein)
- ITPR1 (inositol 1,4,5-trisphosphate receptor type 1)
- CA12 (carbonic anhydrase 12)
- RUNX1 (RUNX family transcription factor 1)
- GNB1 (G protein subunit beta 1)
- MMP12 (matrix metallopeptidase 12)
- DKK3 (dickkopf Wnt signaling pathway inhibitor 3)
- PALM2AKAP2 (PALM2 and AKAP2 fusion)
- LOX (lysyl oxidase)
- ANKHD1 (ankyrin repeat and KH domain containing 1)
- BZW1 (basic leucine zipper and W2 domains 1)
- GLS2 (glutaminase 2)
- PFKFB4 (6-phosphofructo-2-kinase/fructose-2,6-biphosphatase 4)
- TOP2A (DNA topoisomerase II alpha)
- HIPK2 (homeodomain interacting protein kinase 2)
- GCC2 (GRIP and coiled-coil domain containing 2)
- GLIS3 (GLIS family zinc finger 3)
- MCL1 (MCL1 apoptosis regulator, BCL2 family member)
- RBM33 (RNA binding motif protein 33)
- NKTR (natural killer cell triggering receptor)
- LRRFIP1 (LRR binding FLII interacting protein 1)
- STAU1 (staufen double-stranded RNA binding protein 1)
- NAV2 (neuron navigator 2)
- PHF21A (PHD finger protein 21A)
- ANKIB1 (ankyrin repeat and IBR domain containing 1)
- PNPLA8 (patatin like domain 8, phospholipase A2)
- NBEAL1 (neurobeachin like 1)
- SLC16A1 (solute carrier family 16 member 1)
- CDH11 (cadherin 11)
- ATP13A3 (ATPase 13A3)
- ZSWIM6 (zinc finger SWIM-type containing 6)
- PLOD2 (procollagen-lysine,2-oxoglutarate 5-dioxygenase 2)
- SEMA5A (semaphorin 5A)
- PJA2 (praja ring finger ubiquitin ligase 2)
- CXCL8 (C-X-C motif chemokine ligand 8)
- BACE2 (beta-secretase 2)
- COPB1 (coat protein complex I subunit beta 1)
- RAB7A (RAB7A, member RAS oncogene family)
- QKI (QKI, KH domain containing RNA binding)
- EXT1 (exostosin glycosyltransferase 1)
- TAS2R14 (taste 2 receptor member 14)
- HNRNPC (heterogeneous nuclear ribonucleoprotein C)
- RINT1 (RAD50 interactor 1)
- PTTG1IP (PTTG1 interacting protein)
- ANLN (anillin, actin binding protein)
- ST3GAL3 (ST3 beta-galactoside alpha-2,3-sialyltransferase 3)
- FAM3C (FAM3 metabolism regulating signaling molecule C)
- LASP1 (LIM and SH3 protein 1)
- HP1BP3 (heterochromatin protein 1 binding protein 3)
- KCNMA1 (potassium calcium-activated channel subfamily M alpha 1)
- RPS23 (ribosomal protein S23)
- CLMP (CXADR like cell adhesion molecule)
- PUM2 (pumilio RNA binding family member 2)
- AFF3 (ALF transcription elongation factor 3)
- SETBP1 (SET binding protein 1)
- MACF1 (microtubule actin crosslinking factor 1)
- LTN1 (listerin E3 ubiquitin protein ligase 1)
- HLA-C (major histocompatibility complex, class I, C)
- SKIC3 (SKI3 subunit of superkiller complex)
- CTNNA1 (catenin alpha 1)
- PRELID2 (PRELI domain containing 2)
- SMURF1 (SMAD specific E3 ubiquitin protein ligase 1)
